Organism: Rattus norvegicus
Source: Enrichr library Aging Perturbations from GEO
Set type: genes differentially expressed between older and younger samples
Resource: http://www.ncbi.nlm.nih.gov/geo/

Up-regulated or higher (361):
Acadl, Acly, Ahcy, Akr1a1, Akr1b1, Aldh7a1, Alpl, Anxa2, Anxa5, App, Aprt, Aqp1, Arf4, Arpc1b, Atp1b3, Atp5if1, Atp5mc1, Atp5mc2, Atp5pb, Atp5pd, Atp5po, Aurkaip1, Blmh, Blvra, Btg3,
Calm1, Calm2, Calr, Calu, Canx, Cavin3, Cbfb, Cbx1, Ccl2, Ccng1, Ccnl1, Cd9, Cdc37, Cdc42, Cdk1, Cdk4, Cdo1, Cgref1, Clec11a, Cltc, Clu, Cnbp, Col3a1, Copb1, Copb2,
Copz2, Cox4i1, Cox5b, Cox6a1, Cox7a2, Cox7a2l, Cox7b, Cox8a, Coxfa4, Crip2, Crp, Cryab, Ctbp1, Ctdsp1, Cyc1, Cycs, Cyp4b1, Cyp51, Dad1, Dars1, Dbi, Ddx39a, Ddx3x, Dhcr7, Dhfr,
Dmbt1, Dnaja2, Dut, Dynlrb1, Eif4ebp1, Eif4h, Eloc, Fabp5, Fau, Fdps, Fgfr1, Fkbp11, Fkbp1a, Fkbp2, Flot2, Fmod, G6pd, Gadd45a, Gapdh, Gdi2, Ggcx, Gnai3, Gng10, Gpc1, Gpx1,
Gpx3, Gpx4, Grb10, Gsta1, Gstp1, H2AFX, Hdlbp, Hmga1, Hmgcs1, HNRNPA3-PS1, Hnrnpf, Hnrnpu, Hras, Hsp90aa1, Hsp90ab1, Hsp90b1, Hspa5, Hspa8, Hspb1, Hspd1, Hspe1, Huwe1, Hyou1, Ibsp, Id3,
Ifitm3, Igf2r, Itga7, Jtb, Klf4, Klhl41, Lgals1, Lmna, LOC100233206, LOC100362049, LOC100362110, LOC100363106, LOC100363434, Rps24l7, LOC100364212, Rpl19l4, LOC100366233, LOC361942, LOC499182, LOC499355, LOC501503, Ndufs6, Rpl32l3, Rpl23a-ps20, Lrrc59,
Lxn, Map2k2, Mapk6, Mcm6, Mcm7, Mdh1, Mgp, Mgst3, Mif, Mmp23, Mogs, Morf4l2, Mpc1, Msmo1, mt-Co2, mt-Co3, mt-Cytb, Mt1a, Mt2, Myc, Myl12a, Myl3, Myl9, Nckap1, Ndufa5,
Ndufa6, Ndufa8, Ndufab1, Ndufb2, Ndufb3, Ndufb4, Ndufb9, Ndufc1, Ndufs5, Neb, Nedd8, Nexn, Nktr, Nme1, Nme2, Nphp1, Nucb1, Nucleolin, Oat, Oaz1, Odc1, Olr1469, OLR1696, P4ha1, P4hb,
Paics, Park7, Pcna, Pcolce, Pdha1, Pdia3, Pdia4, Pdia6, Pdlim3, Pdpn, Pebp1, Pfn1, Pgam1, Phb2, Pkm, Plcd1, Plekha1, Plin2, Plod2, Polr2f, Pomp, Ppia, Ppib, Ppp1ca, Ppp1cb,
Ppp1cc, Ppp2r1a, Prdx1, Prdx2, Prmt1, Psat1, Psma2, Psma3, Psma4, Psma5, Psma6, Psma7, Psmb2, Psmb3, Psmb4, Psmb5, Psmb6, Psmc1, Psmc5, Psmd1, Psmd11, Psmd13, Psmd2, Psmd4, Psme1,
Ptgis, Pth1r, Ptp4a1, Rab10, Rab11fip3, Rab6a, Rabggtb, Rbbp7, Rbmx, Rcn3, Rpl8l1, RGD1562409, Rpl12l2, Cd36l1, Rhoa, Rpa3, Rpl11, Rpl12, Rpl14, Rpl15, Rpl17, Rpl17-ps1, Rpl18, Rpl19, Rpl21,
Rpl22, Rpl23, Rpl26, Rpl29, Rpl3, Rpl35, Rpl36, Rpl36al1, Rpl4, Rpl6, Rpl7a, Rpl9, Rplp0, Rplp2, Rpn1, Rpn2, Rps11, Rps15a, Rps19, Rps2, Rps21, Rps25, Rps27a, Rps27l, Rps3,
Rps4x, Rps5, Rps7, Rrad, Rraga, Rtcb, S100a4, Scd, Sec61a1, Selp, Serinc1, Serp1, Serpinh1, Sfpq, Sigmar1, Skic2, Slc25a3, Slc25a4, Slc25a5, Slc35b1, Slc7a5, Smc1a, Snrpb, Sod1, Sod2,
Srpx, Ssr3, Stmn1, Taf6, Tgfb1, Tgfb3, Thbs4, Timm23, Timp1, Tma7, Tmed10, Tmem120a, Tnc, Top2a, Tpst2, Trim54, Tspo, Tuba1a, Tuba1c, Tuba4a, Tubb5, Uba52, Ubb, Ubc, Ube2a,
Ube2i, Ube2j2, Unc5b, Uqcrfs1, Vcan, Vcp, Ywhae, Ywhag, Ywhaz, Zfp36, Zfp36l1

Down-regulated or lower (238):
Acp5, Acta1, Acta2, Actb, Actc1, Actn2, Alas2, Aldoa, Alox15, Aph1a, Apoa4, Apoe, Arpc4, Arsb, Atp2a1, Atp2a3, Atp5f1a, Atp5f1b, Atp6ap1, Atp6v0c, Atp6v1a, Atp6v1b2, Atp6v1c1, Atp6v1d, Atp6v1f,
B2m, Bglap, Bgn, Bnip3l, Bsg, C1qb, Capg, Capns1, Casq1, Ccn1, Cd53, Cd63, Cd74, Cd81, Cd82, Ceacam4, Cfd, Cfl1, Chrna1, Cited2, Ckb, Ckm, Col12a1, Col1a1, Col1a2,
Col5a1, Col5a2, Coro1a, Cox4i2, Cpe, Cpz, Csrp1, Cst3, Cstb, Ctsb, Ctsk, Ctss, Cxcl14, Cyba, Dcaf6, Dcn, Defa5, Dgkz, Dlk1, Dnm1, Eef1a1, Eef1a2, Egr1, Eif2s3, Eln,
Eno1, Errfi1, F13a1, Fabp3, Fcgrt, Fhip2a, Fn1, Frmd6, Fstl1, Fth1, Ftl1, Fuca1, Gabarap, Gal, Gnai2, Gnas, Gns, Got1, Grn, Gstm2, Gusb, H19, HBA1, Hbb-b1,
Hmox1, Hnrnpk, Hp, Hspb6, Igf2, Igfbp3, Inf2, Itga2b, Itgb1, Itm2b, Itpr3, Jdp2, Kctd13, Lcn2, Ldha, Lgals3, Lgals3bp, Hbbl1, Kiaa0040, LOC100361259, Rbm39, Lypd8l1, LOC257642, Hba-a3, Micos13,
RT1-T24-4, LOC687048, Loxl1, Lum, Lyz2, Map1lc3a, Map1lc3b, Mgst1, Mmp13, Mmp14, Mmp9, mt-Atp6, mt-Co1, mt-Nd5, Mt3, Mybpc2, Myh1, Myh2, Myh3, Myh4, Myh7, Myl1, Myl11, Myl2, Myl4,
Myl6, Myl6b, Naca, Nedd4, Nfix, Ca2, P3h4, Padi4, Pf4, Pgk1, Pla2g2a, Plek, Pnrc2, Postn, Ppt1, Prkar1a, Np4, Psap, Pstpip1, Ptov1, Pttg1ip, Pvalb, Pygm, Rack1, Ratnp-3b,
Rhob, Rpl18a, Rpl28, Rpl30, Rpl31, Rpl37, Rpl5, Rpl8, Rps12, Rps14, Rps16, Rps18, Rps23, Rps24, Rps26, Rps29, Rps6, Rps8, Rpsa, RT1-A2, RT1-CE12, RT1-CE16, RT1-Cl, RT1-Da, RT1-A,
S100a8, S100a9, Scn1b, Sdcbp, Septin5, Serpine2, Sh3kbp1, Slc25a51, Slc29a1, Slc40a1, Slc4a2, Slc6a8, Slfn2, Snrnp70, Sparc, Sparcl1, Spp1, Srgn, Tagln, Tcn2, Tf, Tfrc, Thy1, Timp2, Tmsb10,
Tmsb4x, Tnn, Tnnc2, Tnnt2, Tnnt3, Tns3, Tpi1, Tpm1, Tpt1, Tsc22d1, Tspan3, Tuba1b, Vps29, Zfand6

Gene set: Rat femur 6 weeks vs 26 weeks GDS509 aging:257
Study: GDS509
